Organism: Homo sapiens
Source: Enrichr library LINCS L1000 Chem Pert
Set type: genes differentially expressed after treatment with a drug or compound
Resource: https://clue.io/

Up-regulated or higher (5):
PTPRC, AP2S1, LLPH, UBE2C, ADH5

Down-regulated or lower (7):
ANK2, BBIP1, DELEC1, FAM234B, HAX1, LIMK2, TMEM131L

Set: CPC012 A375 6H-BRD-K00944562-10.0
